Organism: Homo sapiens
Source: Enrichr library LINCS L1000 Chem Pert
Set type: genes differentially expressed after treatment with a drug or compound
Resource: https://clue.io/

Up-regulated or higher (40):
ABI2, ACHE, ACTL7A, ANK1, CD4, CNDP2, CPA2, CRB1, CYP2A7P1, DEFB1, DICER1, DOCK9, DTNA, FGA, GABBR2, HAVCR1, HAX1, HBB, HDGFL3, HGD, IGF1R, IGHM, IL13RA1, INVS, ITGA1,
ITGA10, JAK1, NPHP4, NRG1, OGFOD1, PKIG, PRLH, PRPF4, PSORS1C2, PTK2B, RAB11FIP2, RBFOX1, RNF34, SESN1, TAFAZZIN

Down-regulated or lower (24):
- PHKB (phosphorylase kinase regulatory subunit beta)
- BABAM2 (BRISC and BRCA1 A complex member 2)
- ZDHHC11 (zDHHC palmitoyltransferase 11)
- RFC5 (replication factor C subunit 5)
- DOCK6 (dedicator of cytokinesis 6)
- ATP2B1 (ATPase plasma membrane Ca2+ transporting 1)
- ILK (integrin linked kinase)
- CACNB1 (calcium voltage-gated channel auxiliary subunit beta 1)
- BAIAP2 (BAR/IMD domain containing adaptor protein 2)
- HEMK1 (HemK methyltransferase 1, mitochondrial release factors N(5)-glutamine)
- GMDS (GDP-mannose 4,6-dehydratase)
- RPP38 (ribonuclease P/MRP subunit p38)
- KRT8P12 (keratin 8 pseudogene 12)
- CSPP1 (centrosome and spindle pole associated protein 1)
- WIPF2 (WAS/WASL interacting protein family member 2)
- HOOK2 (hook microtubule tethering protein 2)
- BBIP1 (BBSome interacting protein 1)
- CLN5 (CLN5 lysosomal BMP synthase)
- SGCB (sarcoglycan beta)
- CCL18 (C-C motif chemokine ligand 18)
- CDC14B (cell division cycle 14B)
- APMAP (adipocyte plasma membrane associated protein)
- SATB1 (SATB homeobox 1)
- GFPT1 (glutamine--fructose-6-phosphate transaminase 1)

Gene list: CPC014 HCC515 6H-b3063-10.0
